Organism: Homo sapiens
Source: Harmonizome dataset Tahoe Therapeutics Tahoe 100M Perturbation Atlas
Set type: drug perturbation
Association: gene-drug perturbation associations by differential expression of gene following drug perturbation
Measurement: gene expression by RNA-seq

Increased expression (100):
- VEGFA (vascular endothelial growth factor A)
- MEST (mesoderm specific transcript)
- GBE1 (1,4-alpha-glucan branching enzyme 1)
- IMMP2L (inner mitochondrial membrane peptidase subunit 2)
- PRELID2 (PRELI domain containing 2)
- PDE4D (phosphodiesterase 4D)
- NFIB (nuclear factor I B)
- HIVEP2 (HIVEP zinc finger 2)
- SPPL3 (signal peptide peptidase like 3)
- KDM6A (lysine demethylase 6A)
- SMYD3 (SET and MYND domain containing 3)
- USP9X (ubiquitin specific peptidase 9 X-linked)
- HNRNPA1 (heterogeneous nuclear ribonucleoprotein A1)
- OGA (O-GlcNAcase)
- AGAP1 (ArfGAP with GTPase domain, ankyrin repeat and PH domain 1)
- PCM1 (pericentriolar material 1)
- MED13L (mediator complex subunit 13L)
- PDE10A (phosphodiesterase 10A)
- ARID1B (AT-rich interaction domain 1B)
- APLP2 (amyloid beta precursor like protein 2)
- DMXL1 (Dmx like 1)
- CRIM1 (cysteine rich transmembrane BMP regulator 1)
- FBXL7 (F-box and leucine rich repeat protein 7)
- QKI (QKI, KH domain containing RNA binding)
- EEF1A1 (eukaryotic translation elongation factor 1 alpha 1)
- SSBP2 (single stranded DNA binding protein 2)
- ZNF608 (zinc finger protein 608)
- GSE1 (Gse1 coiled-coil protein)
- DYRK1A (dual specificity tyrosine phosphorylation regulated kinase 1A)
- TRIO (trio Rho guanine nucleotide exchange factor)
- ELOVL5 (ELOVL fatty acid elongase 5)
- EXOC4 (exocyst complex component 4)
- ZNF292 (zinc finger protein 292)
- SPTAN1 (spectrin alpha, non-erythrocytic 1)
- SMG1 (SMG1 nonsense mediated mRNA decay associated PI3K related kinase)
- SKIL (SKI like proto-oncogene)
- AFF4 (ALF transcription elongation factor 4)
- FNIP1 (folliculin interacting protein 1)
- UST (uronyl 2-sulfotransferase)
- ZEB1 (zinc finger E-box binding homeobox 1)
- NCOR2 (nuclear receptor corepressor 2)
- EEF2 (eukaryotic translation elongation factor 2)
- PRKG1 (protein kinase cGMP-dependent 1)
- KMT2E (lysine methyltransferase 2E (inactive))
- ELF2 (E74 like ETS transcription factor 2)
- CNOT1 (CCR4-NOT transcription complex subunit 1)
- WNK1 (WNK lysine deficient protein kinase 1)
- TNIP1 (TNFAIP3 interacting protein 1)
- MYOF (myoferlin)
- LCOR (ligand dependent nuclear receptor corepressor)
- SND1 (staphylococcal nuclease and tudor domain containing 1)
- SRRM2 (serine/arginine repetitive matrix 2)
- DYNC1H1 (dynein cytoplasmic 1 heavy chain 1)
- THSD4 (thrombospondin type 1 domain containing 4)
- HELZ (helicase with zinc finger)
- PICALM (phosphatidylinositol binding clathrin assembly protein)
- TOP2B (DNA topoisomerase II beta)
- LARGE1 (LARGE xylosyl- and glucuronyltransferase 1)
- GMDS (GDP-mannose 4,6-dehydratase)
- ANO6 (anoctamin 6)
- MACF1 (microtubule actin crosslinking factor 1)
- EXOC6B (exocyst complex component 6B)
- PCCA (propionyl-CoA carboxylase subunit alpha)
- RPL3 (ribosomal protein L3)
- HNRNPH1 (heterogeneous nuclear ribonucleoprotein H1)
- PARP8 (poly(ADP-ribose) polymerase family member 8)
- ATP6V1H (ATPase H+ transporting V1 subunit H)
- ERBIN (erbb2 interacting protein)
- SRPK2 (SRSF protein kinase 2)
- CTBP2 (C-terminal binding protein 2)
- DNAJB6 (DnaJ heat shock protein family (Hsp40) member B6)
- PPP6R3 (protein phosphatase 6 regulatory subunit 3)
- TLN1 (talin 1)
- TTC3 (tetratricopeptide repeat domain 3)
- KDM4C (lysine demethylase 4C)
- SF3B1 (splicing factor 3b subunit 1)
- KMT2C (lysine methyltransferase 2C)
- ZFAND3 (zinc finger AN1-type containing 3)
- ARIH1 (ariadne RBR E3 ubiquitin protein ligase 1)
- PHF3 (PHD finger protein 3)
- ASCC3 (activating signal cointegrator 1 complex subunit 3)
- OSBPL10 (oxysterol binding protein like 10)
- SIK3 (SIK family kinase 3)
- EIF4G2 (eukaryotic translation initiation factor 4 gamma 2)
- ZNF516 (zinc finger protein 516)
- RYBP (RING1 and YY1 binding protein)
- FLNB (filamin B)
- FARS2 (phenylalanyl-tRNA synthetase 2, mitochondrial)
- ADAM10 (ADAM metallopeptidase domain 10)
- TEAD1 (TEA domain transcription factor 1)
- GLS2 (glutaminase 2)
- CNNM2 (cyclin and CBS domain divalent metal cation transport mediator 2)
- DENND5A (DENN domain containing 5A)
- VPS41 (VPS41 subunit of HOPS complex)
- HNRNPM (heterogeneous nuclear ribonucleoprotein M)
- YAP1 (Yes1 associated transcriptional regulator)
- PTK2 (protein tyrosine kinase 2)
- SNRNP200 (small nuclear ribonucleoprotein U5 subunit 200)
- FMNL2 (formin like 2)
- TSC22D2 (TSC22 domain family member 2)

Decreased expression (100):
VIM, PTMA, PEG10, GAPDH, MGP, MT2A, RPS24, RPS6, RPS8, TMSB10, TPT1, ARL6IP1, CENPF, RPL34, RPLP1, RPL26, RPL37A, KPNB1, PABPC1, RPL35A, RPLP0, IER3, ACTG1, NUCKS1, RANBP17,
HMGA1, RPL12, RACK1, KHDRBS1, NAP1L1, CBX3, HSP90B1, RPS27A, RPS25, S100A9, RPL37, CADM2, RPL7, RPLP2, RPS12, HSP90AA1, COL1A2, RSL1D1, SLC38A2, RPS16, RPS14, DEK, TOP2A, RAD21, FOXC1,
RPL30, TUBB, EIF3A, RPS10, RPS13, RPL19, RPS20, UQCRB, RPL9, SERPINE1, HMGB2, B3GALT1, RBM25, RPL27A, KIF5B, COTL1, MEOX2, TPK1, RPL17-C18orf32, RPS5, RPS29, HMGB1, MTHFD1L, RPL38, RPL23,
CALR, FTL, PSMA7, RPL31, MKI67, WSB1, HSPA5, RPS11, VCL, VDAC1, RPL36A, THOC2, SRP14, RPL36, UBE2D2, DSTN, SMC3, CENPE, TCEAL9, SLC25A3, RPS23, RPS3, RPL7A, CALM2, CMSS1

Gene list: Salicylic acid_AN3 CA
Salicylic acid perturbation in AN3 CA cell line (Tahoe Therapeutics)
